Organism: Homo sapiens
Source: Enrichr library LINCS L1000 Chem Pert
Set type: genes differentially expressed after treatment with a drug or compound
Resource: https://clue.io/

Up-regulated or higher (75):
- FGFR2 (fibroblast growth factor receptor 2)
- BEX3 (brain expressed X-linked 3)
- EPAS1 (endothelial PAS domain protein 1)
- CD24 (CD24 molecule)
- RND3 (Rho family GTPase 3)
- ANKRD10 (ankyrin repeat domain 10)
- SIK1 (salt inducible kinase 1)
- CHGB (chromogranin B)
- SFN (stratifin)
- P4HTM (prolyl 4-hydroxylase, transmembrane)
- S100A13 (S100 calcium binding protein A13)
- S100P (S100 calcium binding protein P)
- SST (somatostatin)
- H1-2 (H1.2 linker histone, cluster member)
- H2AC6 (H2A clustered histone 6)
- CXADR (CXADR cell adhesion molecule)
- ABCG2 (ATP binding cassette subfamily G member 2 (JR blood group))
- JAG1 (jagged canonical Notch ligand 1)
- AHNAK2 (AHNAK nucleoprotein 2)
- ENO2 (enolase 2)
- MAFF (MAF bZIP transcription factor F)
- S100A7 (S100 calcium binding protein A7)
- KCTD5 (potassium channel tetramerization domain containing 5)
- PHLDA2 (pleckstrin homology like domain family A member 2)
- S100A10 (S100 calcium binding protein A10)
- FOLR1 (folate receptor alpha)
- CRIP1 (cysteine rich protein 1)
- CYP1B1 (cytochrome P450 family 1 subfamily B member 1)
- KLF4 (KLF transcription factor 4)
- AOPEP (aminopeptidase O (putative))
- TM7SF2 (transmembrane 7 superfamily member 2)
- CPE (carboxypeptidase E)
- GATM (glycine amidinotransferase)
- NEFH (neurofilament heavy chain)
- TPD52 (tumor protein D52)
- AKR1C3 (aldo-keto reductase family 1 member C3)
- PON2 (paraoxonase 2)
- GPM6B (glycoprotein M6B)
- PAPSS2 (3'-phosphoadenosine 5'-phosphosulfate synthase 2)
- ABCG1 (ATP binding cassette subfamily G member 1)
- PI3 (peptidase inhibitor 3)
- BEX1 (brain expressed X-linked 1)
- NEBL (nebulette)
- FABP4 (fatty acid binding protein 4)
- TUFT1 (tuftelin 1)
- BASP1 (brain abundant membrane attached signal protein 1)
- OLFM1 (olfactomedin 1)
- CXCL13 (C-X-C motif chemokine ligand 13)
- DSP (desmoplakin)
- PHLDA1 (pleckstrin homology like domain family A member 1)
- SLC16A6 (solute carrier family 16 member 6)
- SEMA6A (semaphorin 6A)
- NR4A2 (nuclear receptor subfamily 4 group A member 2)
- ZNF589 (zinc finger protein 589)
- H2BC12 (H2B clustered histone 12)
- STMN2 (stathmin 2)
- HPGD (15-hydroxyprostaglandin dehydrogenase)
- H2BC5 (H2B clustered histone 5)
- SERPINB5 (serpin family B member 5)
- ATP1B1 (ATPase Na+/K+ transporting subunit beta 1)
- SPP1 (secreted phosphoprotein 1)
- PERP (p53 apoptosis effector related to PMP22)
- QPCT (glutaminyl-peptide cyclotransferase)
- CLU (clusterin)
- GALNT3 (polypeptide N-acetylgalactosaminyltransferase 3)
- ADIRF (adipogenesis regulatory factor)
- H2BC12L (H2B clustered histone 12 like)
- H2BC6 (H2B clustered histone 6)
- CDKN1A (cyclin dependent kinase inhibitor 1A)
- PPL (periplakin)
- MXI1 (MAX interactor 1, dimerization protein)
- LY6D (lymphocyte antigen 6 family member D)
- EMP1 (epithelial membrane protein 1)
- SERPINE2 (serpin family E member 2)
- VAMP1 (vesicle associated membrane protein 1)

Down-regulated or lower (46):
APOBEC3B, ASPM, AURKA, AURKB, AUTS2, BANF1, BIRC5, CCNA2, CCNI, CDC20, CDC42, CDC45, CDK1, CENPA, CENPE, CENPN, CEP55, CYP2B7P, DLC1, EIF2S3, GTSE1, GUCY1A1, H4C3, HMMR, HPRT1,
IGFBP5, KIF20A, LMNB1, LMNB2, LY6E, MAGEA12, MAGEA3, MAGEA6, MAPK13, NAT1, NIBAN1, PCLAF, PLAAT4, PLK1, PTGIS, RNF130, SMC4, SORL1, STMN1, TFPI2, UBE2C

Set: LJP006 BT20 24H-PHA-793887-0.37
